Organism: Homo sapiens
Source: KnockTF
Method: differential expression after knockdown or knockout of a transcription factor or cofactor; direction is not given

Most changed genes, in the source's order (500):
LRRC31, NOX3, CABCOCO1, OR2F1, MIA2, SPINT3, CST9L, PLLP, IL2, GDF15, CSNK1A1P1, OR51E1, SPRY4, ZNF329, CES1P1, GZMB, RLBP1, SPOCK1, INSM1, C16orf82, NPFFR1, EXOC3L2, CCT8L2, EVPLL, LOC440117,
GBP4, PLEKHG4, SMOX, HLA-DQA1, TMEM132D, OIT3, ZNF572, OR2F2, GARIN6, FIGLA, TYROBP, NEUROD6, SLC17A8, SIGLEC5, TNIP3, ANXA13, GALNTL6, KCNU1, CPN1, DUSP6, CD3E, SEL1L2, ISX, LRRC4, NGFR,
PSORS1C2, RGL4, KRT12, SHISA6, CMTM5, FAM186B, ASB11, KLRC4, STC1, CCDC140, PCDHGA9, LOC283194, PIRT, SPATS1, HCRTR1, PLAT, ARMC3, GZMH, TIMP4, GNG13, PIMREG, PKHD1L1, SLC5A7, MC3R, OR5P2,
CLVS1, AREG, TDRD10, ABI3, RNASE2CP, OR51M1, SULT1C4, DLGAP2, RASD1, ABCD2, CD96, MMP27, TECTB, OR1F1, LOC100128239, NHSL2, MMP20, C1QTNF2, NGF, LOC285692, POU5F1P4, ATP6V0A4, ERMN, SOST, LOC284798,
GIMAP7, PROKR2, PRDM9, TERB2, C6, SIRPD, OXGR1, RGS9BP, LMX1A, C11orf86, LOC339568, LOC100133920, CD207, SLC43A1, CCKAR, PXT1, CHAC1, HSD17B2, C8A, CRNN, ETV5, GAL, WNT8B, DNAH8, GIMAP2,
FSD2, UCMA, CCL7, MS4A12, TSPAN1, DAO, LILRA6, PCP4, ADCYAP1R1, H1-5, CYP2E1, PRG3, TNNC2, LOC284788, DPP6, BCAT1, DLK1, ASB5, OPN1SW, AXIN2, CLEC2L, MS4A5, PLAU, IFNK, ANGPTL4,
BSN, CD19, OR2B2, CT62, MAMDC4, RNASE3, IMPG1, PSAT1, CA10, IL27, HBEGF, ABCG8, SH3RF3, HBM, LINC02880, GDF10, CCR8, AIM2, STC2, CUBN, NSG2, HK3, TEX28, SERPINF2, CRYBB1,
C8B, FBXO17, BPESC1, SPMIP2, DMBT1, GKN2, LGALS13, GPR45, KIAA0087, GLT1D1, CPA3, C16orf78, HJV, CAPN9, RENBP, SPACA3, APOBEC3G, CD5L, KRT79, CYP1A1, SAXO1, SLC35F4, CDX1, EDN2, WNT9B,
CLEC4M, KBTBD12, PHLDA1, MYH7, NPBWR2, KIR2DS4, LOC100422737, KCNQ5, ZIC5, ADCY8, TIMD4, SCARNA2, CSRP3, SERPINB4, RNF217-AS1, DLX3, RGS22, LRRC8C-DT, KRTAP3-3, MGC15885, NTNG1, LOC285768, AOX2P, CCDC54, MFSD2A,
MEP1B, SERPINA12, OR2S2, LINGO1, PLA2G4C, LAPTM5, CYP24A1, FOXR1, LOC284294, CBLC, INHBE, KRT4, ATP13A4, PKIA, TRIB3, LOC400891, LTF, TAAR1, C22orf42, FGA, TNFRSF1B, PLGLB2, PLA2G2F, LOC145845, NR1I3,
LINC01512, ZMYND12, SOX14, STPG4, LOC728392, KCNA6, DYDC1, OTX2, DISC1, HTR6, TEKT3, RLN2, TMEM132C, FMO1, GGTLC2, AICDA, MYBL2, OR2L13, TEX13B, IL11, PACRG, CASQ2, DNAJC5G, SRARP, CHFR,
LRRC25, GRPR, TGM3, RSPH4A, CD37, ZFP30, SNTG2, CYSLTR2, PLD6, TREH, AGBL4, CLEC4C, TTYH1, DCAF4L2, CCDC110, GRID2, RYR3, WNT10A, ID2B, C7orf33, FOXD3, FOXI1, DEFB123, CYP4Z2P, GP5,
TMEM174, SYN3, EDNRA, CCL16, TSKS, SLC2A10, APLN, EDAR, CAPZA3, SLC1A3, KCNJ6, USH1C, GCNT3, AGTR1, IL1RAPL1, C1orf87, IL23R, ACTR3BP2, TBX5, TMEM179, SLC6A4, TAC1, DEFB119, DACT2, FOXN1,
CXCL12, TTR, F13A1, WFDC5, CACNA1I, KRTAP4-3, PTGS1, SLC39A12, GPNMB, ANKRD55, GARIN2, VWF, TRPC7, LRRN4CL, CRYGA, KCNG4, AMPD1, ANO3, C1orf94, SLC7A14, CAMK1G, SLC12A1, LINC01599, ADORA3, CBLIF,
CXorf65, NRK, ZNF853, OR5P3, HOXC8, OTOR, CXCL9, PNMA8A, SLC19A3, H4C1, NAA11, B3GALT5-AS1, LDHAL6B, SLC22A12, AMHR2, ANKRD30A, TNNI1, SYT14, CARTPT, EFCAB5, RASGEF1B, SPMIP3, FSTL4, BNIPL, SERPINB3,
USP44, SLC2A4, SPATA8, PF4, CRYAB, KRT15, MYCT1, LINC01587, HAL, RGS7, LOC100131347, TGFA, ODAPH, LYZ, DUSP5, ZMYND15, UGT2B17, TNN, CRYBA2, CEACAM4, TMPRSS12, CWH43, NPY5R, MBL2, PCARE,
IDO2, IL1B, PCDHGB6, PYHIN1, UGT8, HTR2C, SCML4, C12orf56, PROP1, DPY19L2P4, NPC1L1, SPACA1, DPPA4, LIF, HYAL6P, SMYD1, PTPRT, BMX, JCHAIN, CETP, ZNF610, CLEC1A, CATSPER1, FN3K, PHGDH,
KCNH2, KCNG1, RGS8, CTRB2, PATL2, OR10H1, ROPN1L, CDH9, CDC45, NR1I2, CA11, SMCO1, PITX3, LINC02860, GYPC, ELSPBP1, CLRN1, STAC2, DCX, PRPS1L1, CRCT1, PSORS1C1, TNFRSF13C, NLRP4, DPPA2,
BNC2, LDLRAD3, ABLIM3, SLC26A3, NKAIN3, KNCN, CHGA, KIR2DL1, HS6ST3, ADGRL4, TENT5B, DUSP21, SULT2B1, ZNF568, TBX22, DHRS2, GPR32, IGFBP7, LPO, ZSCAN10, FHOD1, CYP2C18, ADGRF5, MUCL3, RFLNB,
TAAR9, PCDHGC4, LEFTY1, WWC2, ZNF540, MUSK, SLAMF7, LILRB1, TAS2R3, GRK1, MEGF6, COL12A1, PANX3, LOC153684, LOC285627, MYH1, TREML1, KRTAP4-1, MEGF10, CR1L, DNASE1L2, P2RY14, LOC339807, CHAT, SLC29A1

Perturbed factor: CREB1 (DataSet_01_194)
